Gene list: CPC017 HT29 6H-skf 81297 hydrobromide-10.0
Species: Homo sapiens
Database: Enrichr library LINCS L1000 Chem Pert
Set type: genes differentially expressed after treatment with a drug or compound
Resource: https://clue.io/

Up-regulated or higher (10):
ELOC, GYS1, ADH5, CCL5, ACO2, EHMT1, LPGAT1, GABRP, PLSCR1, GOLPH3

Down-regulated or lower (22):
- PPP6R1 (protein phosphatase 6 regulatory subunit 1)
- KRT31 (keratin 31)
- NR2F6 (nuclear receptor subfamily 2 group F member 6)
- PMPCA (peptidase, mitochondrial processing subunit alpha)
- BTD (biotinidase)
- MPZL1 (myelin protein zero like 1)
- IFNA2 (interferon alpha 2)
- ST3GAL6 (ST3 beta-galactoside alpha-2,3-sialyltransferase 6)
- FAM234B (family with sequence similarity 234 member B)
- CASP1 (caspase 1)
- RARB (retinoic acid receptor beta)
- COPS7B (COP9 signalosome subunit 7B)
- NR4A3 (nuclear receptor subfamily 4 group A member 3)
- HMOX1 (heme oxygenase 1)
- DKFZP434A062 (uncharacterized LOC26102)
- HUNK (hormonally up-regulated Neu-associated kinase)
- COPS8 (COP9 signalosome subunit 8)
- MTHFD2 (methylenetetrahydrofolate dehydrogenase (NADP+ dependent) 2, methenyltetrahydrofolate cyclohydrolase)
- NPBWR2 (neuropeptides B and W receptor 2)
- PNLIPRP2 (pancreatic lipase related protein 2 (gene/pseudogene))
- CDKL3 (cyclin dependent kinase like 3)
- IL16 (interleukin 16)
